Organism: Homo sapiens
Source: Harmonizome dataset CMAP Signatures of Differentially Expressed Genes for Small Molecules
Set type: small molecule perturbation
Association: gene-small molecule associations by differential expression of gene following small molecule perturbation
Measurement: gene expression by microarray

Increased expression (99):
ZNF202 DNAJB12 CRABP2 CAMK2G SBNO2 ADCY9 PCSK6 ZNF223 ZNF107 SRD5A1 CDC42 HNRNPUL1 SETD1B CDR2L PLAGL1 ZFP36L1 KMT2A TXNL4A PDZD7 STOML1 COX4I1 TPP1 MIIP E2F4 SLC8B1
KLHL18 PORCN SFXN1 EEF2KMT B3GALNT1 GK3 RARS1 RAP1GAP TMEM70 NF2 BSPRY SBF1 ERAP1 FAS SREK1IP1 DGAT1 FBXL15 RASGRP2 MAP3K8 ELOVL5 TSR3 HNRNPUL2 SPN PKN2 PPIL2
VPS33A SLC25A37 LOC399491 APOOL TEX261 ABCF2 CMAHP CHMP2B ARG1 IDS COPS8 SSH3 FUS EPHA1 HLA-DMA TCN1 MT1E HAAO BTF3 ESS2 PAFAH2 PSMD11 MZT2B RPL35A BRIX1
KIF3C SLCO4C1 HNRNPM DENND4C KAZN TSPYL2 PLS1 AK1 TMEM38B MUL1 SMG1 MLLT10 MAP4 BCORL1 VAC14 RANBP1 AGAP2 CFAP410 CEP295 POLL TULP3 MYL4 IL27RA B3GNT1

Decreased expression (100):
ABHD4, ACOT13, ACTR8, ADA2, APH1B, ARMC6, ATAD5, ATG2A, BAMBI, C11orf68, C3, CAPN15, CD320, CENPB, CHST10, CIDEC, DEF8, DNAJB2, DNAJC1, DNAJC24, EML4, ENTPD7, FCGRT, FHIT, GCH1,
GIPC1, GMEB1, GNL1, GPKOW, GPR85, GTF2IRD1, GTPBP6, H2BC10, HECTD4, HRAS, IFT81, ITGB7, KANSL1L, KLHL12, KRI1, LIMD2, LSP1, MACF1, MAFB, MAP3K2, MFSD11, MLC1, MRM1, MYBL1, MYH9,
N4BP2L2-IT2, NECAB3, NHEJ1, NLRX1, NPIPB3, ODF2, PARG, PCYT2, PDLIM2, PHC1, PIGH, PLCB3, POLR1HASP, PRICKLE3, PROCR, PRR4, PRR7, PXMP4, RHOBTB2, RNF123, RNF141, RNF19A, RNF31, RRS1, RUSC2,
SESN1, SHPK, SLC25A20, SLC27A5, SLITRK5, SMYD5, SNHG20, SNRPN, STBD1, STEEP1, TBC1D17, TBX19, TEDC2, TMEM177, TRPV2, TYW2, UPB1, URM1, USP5, USP6, WT1-AS, ZDHHC11, ZNF32, ZNF571, ZNF747

Set: moxisylyte-1846
